Organism: Homo sapiens
Source: Enrichr library LINCS L1000 Chem Pert Consensus Sigs
Set type: genes differentially expressed after treatment with a drug or compound
Resource: https://maayanlab.cloud/sigcom-lincs/#/Download

Up-regulated or higher (246):
JCHAIN, RASSF2, LEF1, SERPINA1, LPAR2, ISG15, CIT, MYL1, TRPM4, GREM1, AKR7A2, SCUBE2, HOXD1, DUSP6, REV1, TCN1, ENTPD4, SLCO3A1, ENO3, DCHS1, SRPK1, TFF3, GRK2, MMP11, PLEC,
CKM, RYBP, RNASET2, COL3A1, HSPH1, VPREB3, LOXL2, SFRP4, RAPGEF5, INPP5A, PRKCZ, LRIG1, MB, MX2, ADIRF, ASRGL1, PPP1R13B, FCGRT, TNS3, DDAH1, TARDBP, LRP8, ADI1, COL14A1, ALOX5,
PLCXD1, BANP, EPCAM, PTCH1, ADCY9, CFD, MXRA5, EPHA2, ZFPM2, NRIP1, RTN2, ATAD2, RYR1, SRM, HMOX1, SCGB2A1, CD79A, GRK5, ADRA2A, STC2, RPN1, SCG5, ADCY1, HNRNPA3, LCMT2,
EMP2, UBE2C, SLC25A14, RUVBL1, CAMKK2, SMC1A, PFKM, PAX5, C2, PDZRN3, BGN, MORC4, NXN, RAMP1, KCNS3, OLFML3, COMP, TTN, SUPT16H, HCK, FGFR2, FUT1, GCH1, AMIGO2, SCN1B,
ROCK2, COL5A1, COL6A2, SCRIB, DOCK9, LTB, ABHD3, ZBTB18, CLEC3B, PTP4A3, TNFSF13, COLEC11, TAF2, PLXDC1, C2CD5, TYROBP, CDK1, ATP5ME, HOXC6, PHTF2, LTBP3, IFIT1, MTRR, COL16A1, RGS5,
ETS2, UCP2, CHD7, GOLGA8A, FA2H, CD200, FXYD1, SECTM1, DTX4, CEMIP, DGKD, FANCG, GPRASP1, VCAM1, CRISPLD2, ZNF217, GPX2, FBLN1, MRPL12, TENT4A, PDGFRL, CHST15, LGR5, TOP2A, EFR3A,
PATZ1, POU2AF1, TXLNA, MBP, LY6E, SLC20A1, ANKRD11, MTHFD2, KLF2, ITPR3, OXA1L, TFPI2, LSM5, FLNC, CRIP1, PLAAT3, MYBPC1, PRKDC, MCM4, PAN2, NUSAP1, DNAJA3, ATP2A2, CA2, ZNF423,
ADGRA3, LRRC15, PCLAF, AQP3, ATP2A3, CD74, SLCO4A1, LAMP5, RBFOX1, PFKFB3, MX1, HLA-DRA, MCM3, PLAT, KRT23, GPAA1, MSLN, RCAN2, IFI6, RAP1GAP2, FRZB, NADK, MFAP4, MDK, CNPY3,
ASPN, METTL17, STIP1, SLC35D1, ELN, BCAM, AMPD1, PUF60, LYZ, MYRF, CCNL2, DCLK1, SPON2, MN1, LARP4, EEF1A2, ACAT2, IGF1, REC8, BNC2, MCM6, HMGB2, ELAC2, DDX21, FOXJ3,
GNG11, IPO13, NVL, LEPROTL1, PUM3, PDLIM3, PDLIM5, SLC39A4, GDF15, TSPYL5, SYT1, LMO2, TNNC2, INA, PLPP2, DBN1, STMN2, NAA16, FBP1, FBXW12, MTCL1

Down-regulated or lower (246):
RPL35, MAGEA3, KLHL7, CAMK2N1, ZNF277, VAMP7, DPYD, CYCS, SELL, ZNF91, TP53I3, HEBP1, ACTA2, CD69, GPX3, TPD52L1, FABP7, CRYAB, GABRP, LEPR, PHLDA1, RAB13, CIAO3, NHERF1, GSTP1,
TGM2, JUN, GPM6B, IGFBP5, UFC1, TRPS1, LMO4, SCRG1, DCTN2, NFKBIE, MIF, NDRG1, LY6D, PKP1, TCEAL9, KLF6, RMND1, GLUL, TARBP1, COX6B1, IGF2BP3, CHI3L1, GATM, TFPI, GSTO1,
GNAQ, YBX3, MAGEA6, IL18, PAGE4, LTA4H, NEBL, SCN3A, AOX1, BPGM, DENND1B, ARPC5, MGST3, CAV1, PGAM1, HP, RRAS, GDE1, CXCL3, NDUFB5, PTHLH, ATP6V1F, SLC14A1, RHOB, ATP10D,
ABCG2, ATP6V1G1, CCND2, PTGER4, HSP90AA1, MAGEB2, CXCL8, GNA15, CARHSP1, CD59, CTSB, NEK7, NPR3, SNCA, MAPKAPK2, VAMP8, CHRDL1, YPEL5, CCK, PEA15, DMD, SNRPD2, HACD1, CAV2, ZNF226,
GLTP, PSME1, KRT14, PERP, COG7, PRKD3, NPM1, CYP1B1, SSX1, BTG3, RHOC, COX7A2L, VAMP5, CDK14, HSPB1, ARHGEF3, PNKP, GM2A, SALL1, ANGPT1, SLC2A5, CDC50A, ZFP36L2, AKAP7, SNX10,
DAZAP2, PPA1, BTG1, BAX, MLF2, CLTC, SERPINE2, SPP1, TCAF1, AP1S1, QPCT, HSD17B11, CDC42, GABARAPL2, TUBD1, RHOBTB3, DLST, LEPROT, PSMB7, CLIC3, YWHAQ, KRT16, RARRES1, CP, AK4,
KRT15, CXCL5, PDE8B, ERAP2, PALLD, PLIN3, MYO5A, ARL4A, SCP2, PDZK1IP1, ITGAE, UQCRC2, TMEM38B, GABARAPL1, ZKSCAN1, SET, EIF4A1, FN1, HOPX, POSTN, CD38, ANXA1, TAGLN2, NFATC3, RIOK3,
CRYBG1, ARL6IP5, TNFAIP3, CDH19, S100A10, RAB11FIP1, SOX10, ID3, GLIPR1, GYPC, GJA1, CHI3L2, ATF3, KRT5, ADA, CLDN8, BBOX1, AP2M1, CSTB, CXCL2, RPS5, LIMA1, TUBB2A, MREG, CSTA,
NRCAM, UBE2E1, XYLT1, ATP2B4, S100A7, ACSF2, LTF, LPAR6, KYNU, CTSC, CHST11, RAD23B, PTN, PLPP3, EIF2D, KCNJ16, LITAF, IRF6, SPINK2, STX12, TFEC, MSMB, HILPDA, MYLK, EIF3I,
ATP8B4, BAALC, STAT3, PON2, GNAI1, LAMTOR5, ENO1, TMEM100, MMP7, LY75, COG5, MMP1, RASA1, TRAPPC3, TNC, DSG3, EDN3, RRAGD, ROPN1B, PAK1, GUK1

Gene set: Trovafloxacin
